# GALK1

Organism: Homo sapiens
Source: CM4AI KOLF21J CRISPRi Gene Perturbation Atlas, Harmonizome

Up-regulated genes (245):
GNAT3, RDH14, ADAM8, AQP1, LRATD2, PPP1R14D, TH, ISCA1, FBXO47, CNGB1, CYP26B1, FITM1, GCSAM, SSTR5, FOXA2, LRRC72, TMEM86B, TMPRSS15, LHX5, BMP2, PURG, UBXN10, C2orf78, TMPRSS11A, MAGEA2B,
MUC22, B3GNT6, GLIPR1L2, NME4, TBPL2, CD180, CLEC4C, OR6B1, CDKL1, NIPAL4, PGBDF, IGFL2, KIAA1210, OR4M2, TNFSF8, SP7, SLAMF6, LIPC, SPMAP2L, HBG2, VPS37B, GRINA, CHID1, SLC34A2, OR2AG1,
SLITRK6, GOLGA8M, BFSP1, C7orf57, SASH3, PGR, OR14J1, GSTA1, SDR16C5, PDK4, PLVAP, EGR4, ENDOU, CSTL1, MCHR2, HBG1, ACSM4, GPR21, MINAR2, TMEFF1, IRAG2, CSNK2A2IP, LGI2, BMP5, C9,
OR2L2, FBXL8, NPY2R, GATA5, SLC38A8, ACKR5, PDCD1LG2, NPIPB9, IPO8, CYP19A1, MOB1B, SHANK3, SAA4, MAG, NR0B1, H3-7, CST11, GLRB, ALB, AGXT2, C1orf141, H2BC3, CEP112, CCL5, MRGPRX3,
SLCO5A1, GDPD3, SLPI, LRIT3, FRG2C, TRPC7, PGM5, BRD2, NLRP9, OXER1, FST, DMAC2L, EREG, TMEM181, ZNF778, MAP3K3, SHISA8, B3GNT8, DNAAF6, PNMA6F, PADI6, ITPRIPL2, SLC25A21, SHOX2, STAP1,
ITGB2, KL, PPP1CB, CHRNA1, PRPH, RTCA, UNC93A, UPB1, CACNG1, ZNF236, TNFRSF13B, ACOT12, MRPL53, OR51M1, NALF2, BOLA2, DAP, CLDN4, LRRC25, FMR1NB, MRLN, TG, SAMD4B, DRD2, SOAT2,
PRG2, ZBTB45, GAS2L1, DNAH8, LRRC66, DDI1, PSMA8, TSPAN1, PTPRH, TUBAL3, PDE6A, PCDH8, KRT13, THEMIS, GOLGA8N, FAM81B, SMIM35, NGB, SOX1, MPP4, FOLH1, DLG3, CCNG2, COL19A1, TMEM209,
PRG4, POU3F3, CIB4, ASB1, H3C13, RILPL2, CRH, NR2F1, OSBPL5, DSG1, MUC21, SLC5A8, TOR1A, CD79A, DRC1, CSF1R, CLEC18C, IBSP, CRYGB, LHFPL7, TBX1, GSTM5, OR4D2, S100A7, HKDC1,
LCN12, LRRC24, TBC1D10C, NSD3, FXYD1, RAB11FIP2, SMIM31, SLAIN1, CYP4B1, SLC26A4, CD300LG, ZNF366, KLHL15, F7, XKR9, HNRNPK, GJD2, PTP4A1, DSP, AKR7A3, C19orf12, MS4A5, CTRB1, TAS1R2, MAGEH1,
HCRTR2, GATA2, FOLR2, USP17L2, TPPP, SGCA, HCRTR1, VCAM1, PVRIG, KLHL1, ATP13A5, SDSL, GFRA3, ZACN, SLC2A5, CELA3B, SELP, ITLN1, C21orf58, PAX3
